Gene list: BRD-K99818283_PIK-90_AGS_6.0_h_10.0_um
Species: Homo sapiens
Database: Harmonizome dataset LINCS L1000 CMAP Signatures of Differentially Expressed Genes for Small Molecules
Set type: small molecule perturbation
Association: gene-small molecule associations by differential expression of gene following small molecule perturbation
Measurement: gene expression by L1000 assay

Increased expression (66):
- 1060P11.3
- A2M (alpha-2-macroglobulin)
- AMIGO2 (adhesion molecule with Ig like domain 2)
- ANKRD36B (ankyrin repeat domain 36B)
- ASS1 (argininosuccinate synthase 1)
- BEX4 (brain expressed X-linked 4)
- BHLHE41 (basic helix-loop-helix family member e41)
- BPHL (biphenyl hydrolase like)
- BTG1 (BTG anti-proliferation factor 1)
- BTG2 (BTG anti-proliferation factor 2)
- CBLB (Cbl proto-oncogene B)
- CCNG2 (cyclin G2)
- CD40 (CD40 molecule)
- CD52 (CD52 molecule)
- CD9 (CD9 molecule)
- CHST15 (carbohydrate sulfotransferase 15)
- COLEC12 (collectin subfamily member 12)
- CPT1A (carnitine palmitoyltransferase 1A)
- CXADR (CXADR cell adhesion molecule)
- DENND1B (DENN domain containing 1B)
- DEPP1 (DEPP autophagy regulator 1)
- EFNA1 (ephrin A1)
- ENPP2 (ectonucleotide pyrophosphatase/phosphodiesterase 2)
- EPAS1 (endothelial PAS domain protein 1)
- FN1 (fibronectin 1)
- GNAS (GNAS complex locus)
- GRB7 (growth factor receptor bound protein 7)
- GSDMB (gasdermin B)
- H4C3 (H4 clustered histone 3)
- HBP1 (HMG-box transcription factor 1)
- HLA-DPA1 (major histocompatibility complex, class II, DP alpha 1)
- HLA-DQA1 (major histocompatibility complex, class II, DQ alpha 1)
- HLA-DQB1 (major histocompatibility complex, class II, DQ beta 1)
- HNMT (histamine N-methyltransferase)
- IFI27 (interferon alpha inducible protein 27)
- IGL (immunoglobulin lambda locus)
- IPO13 (importin 13)
- ITPR1 (inositol 1,4,5-trisphosphate receptor type 1)
- KLHL24 (kelch like family member 24)
- LTB (lymphotoxin beta)
- LXN (latexin)
- MAMLD1 (mastermind like domain containing 1)
- MCOLN1 (mucolipin TRP cation channel 1)
- NDRG1 (N-myc downstream regulated 1)
- NONO (non-POU domain containing octamer binding)
- NPIPB3 (nuclear pore complex interacting protein family member B3)
- PDE4B (phosphodiesterase 4B)
- POSTN (periostin)
- PPFIBP2 (PPFIB scaffold protein 2)
- PRAME (PRAME nuclear receptor transcriptional regulator)
- PRKACB (protein kinase cAMP-activated catalytic subunit beta)
- RAD21 (RAD21 cohesin complex component)
- RGCC (regulator of cell cycle)
- RNASE1 (ribonuclease A family member 1, pancreatic)
- RTN2 (reticulon 2)
- SATB1 (SATB homeobox 1)
- SLC38A2 (solute carrier family 38 member 2)
- SLC5A3 (solute carrier family 5 member 3)
- STON1 (stonin 1)
- TKTL1 (transketolase like 1)
- TLN1 (talin 1)
- TNFSF10 (TNF superfamily member 10)
- TPP1 (tripeptidyl peptidase 1)
- TRIM2 (tripartite motif containing 2)
- TXNIP (thioredoxin interacting protein)
- ZNF395 (zinc finger protein 395)

Decreased expression (71):
- AKAP7 (A-kinase anchoring protein 7)
- AMD1 (adenosylmethionine decarboxylase 1)
- ANXA6 (annexin A6)
- ARG1 (arginase 1)
- BAZ1A (bromodomain adjacent to zinc finger domain 1A)
- CALM1 (calmodulin 1)
- CDC25A (cell division cycle 25A)
- CDC42 (cell division cycle 42)
- CDH2 (cadherin 2)
- CEBPA (CCAAT enhancer binding protein alpha)
- CEBPB (CCAAT enhancer binding protein beta)
- CLEC11A (C-type lectin domain containing 11A)
- CXCL1 (C-X-C motif chemokine ligand 1)
- CXCL8 (C-X-C motif chemokine ligand 8)
- CYP51A1 (cytochrome P450 family 51 subfamily A member 1)
- DBF4 (DBF4-CDC7 kinase regulatory subunit)
- DCTD (dCMP deaminase)
- DHCR7 (7-dehydrocholesterol reductase)
- DNAJB6 (DnaJ heat shock protein family (Hsp40) member B6)
- EIF4A1 (eukaryotic translation initiation factor 4A1)
- EIF4E (eukaryotic translation initiation factor 4E)
- FABP5 (fatty acid binding protein 5)
- FAM216A (family with sequence similarity 216 member A)
- FASN (fatty acid synthase)
- GRWD1 (glutamate rich WD repeat containing 1)
- HMGCS1 (3-hydroxy-3-methylglutaryl-CoA synthase 1)
- HSPA14 (heat shock protein family A (Hsp70) member 14)
- HSPB8 (heat shock protein family B (small) member 8)
- IDI1 (isopentenyl-diphosphate delta isomerase 1)
- IPO5 (importin 5)
- KLF4 (KLF transcription factor 4)
- LAT2 (linker for activation of T cells family member 2)
- LIPG (lipase G, endothelial type)
- LSS (lanosterol synthase)
- LTF (lactotransferrin)
- MAP2K3 (mitogen-activated protein kinase kinase 3)
- ME1 (malic enzyme 1)
- NIP7 (nucleolar pre-rRNA processing protein NIP7)
- NOLC1 (nucleolar and coiled-body phosphoprotein 1)
- NOP16 (NOP16 nucleolar protein)
- NPM3 (nucleophosmin/nucleoplasmin 3)
- NUP98 (nucleoporin 98 and 96 precursor)
- ODC1 (ornithine decarboxylase 1)
- OLFML3 (olfactomedin like 3)
- PI3 (peptidase inhibitor 3)
- PLK2 (polo like kinase 2)
- PLSCR3 (phospholipid scramblase 3)
- PNP (purine nucleoside phosphorylase)
- PPP2R3C (protein phosphatase 2 regulatory subunit B''gamma)
- PPP2R5E (protein phosphatase 2 regulatory subunit B'epsilon)
- PSMG1 (proteasome assembly chaperone 1)
- RAB5IF (RAB5 interacting factor)
- RCAN1 (regulator of calcineurin 1)
- RRS1 (regulator of ribosome synthesis 1)
- S100A12 (S100 calcium binding protein A12)
- S100A6 (S100 calcium binding protein A6)
- SACS (sacsin molecular chaperone)
- SEPTIN11 (septin 11)
- SERPINB7 (serpin family B member 7)
- SKP2 (S-phase kinase associated protein 2)
- SLC5A6 (solute carrier family 5 member 6)
- SRM (spermidine synthase)
- STC2 (stanniocalcin 2)
- TARS1 (threonyl-tRNA synthetase 1)
- TFF3 (trefoil factor 3)
- TFRC (transferrin receptor)
- TSLIG3A (tRNA splicing ligase complex subunit 3A)
- UBE2S (ubiquitin conjugating enzyme E2 S)
- UTP14A (UTP14A small subunit processome component)
- WDTC1 (WD and tetratricopeptide repeats 1)
- ZNF593 (zinc finger protein 593)
